Gene list: CPC018 A549 24H-strophanthidin-10.0
Species: Homo sapiens
Database: Enrichr library LINCS L1000 Chem Pert
Set type: genes differentially expressed after treatment with a drug or compound
Resource: https://clue.io/

Up-regulated or higher (79):
- TCP10L3 (t-complex 10 like 3 (pseudogene))
- ATP2B2 (ATPase plasma membrane Ca2+ transporting 2)
- BAP1 (BRCA1 associated deubiquitinase 1)
- NPAS2 (neuronal PAS domain protein 2)
- GULP1 (GULP PTB domain containing engulfment adaptor 1)
- NR4A2 (nuclear receptor subfamily 4 group A member 2)
- ECPAS (Ecm29 proteasome adaptor and scaffold)
- AKR1B1 (aldo-keto reductase family 1 member B)
- UTP14A (UTP14A small subunit processome component)
- DLEC1 (DLEC1 cilia and flagella associated protein)
- ACO2 (aconitase 2)
- CCL17 (C-C motif chemokine ligand 17)
- XPNPEP1 (X-prolyl aminopeptidase 1)
- PRNP (prion protein (Kanno blood group))
- NRF1 (nuclear respiratory factor 1)
- ATXN2L (ataxin 2 like)
- AVEN (apoptosis and caspase activation inhibitor)
- XBP1 (X-box binding protein 1)
- IPO7 (importin 7)
- TG (thyroglobulin)
- PLPBP (pyridoxal phosphate binding protein)
- LHX1 (LIM homeobox 1)
- GPR107 (G protein-coupled receptor 107)
- MBNL1 (muscleblind like splicing regulator 1)
- IFNA2 (interferon alpha 2)
- NPRL3 (NPR3 like, GATOR1 complex subunit)
- ZNF783 (zinc finger protein 783)
- ANKRD10 (ankyrin repeat domain 10)
- DDX4 (DEAD-box helicase 4)
- HNRNPA3 (heterogeneous nuclear ribonucleoprotein A3)
- CALU (calumenin)
- ARHGAP33 (Rho GTPase activating protein 33)
- C11orf71 (chromosome 11 open reading frame 71)
- IFNA14 (interferon alpha 14)
- SEC63 (SEC63 protein translocation regulator)
- SLC5A6 (solute carrier family 5 member 6)
- ATXN10 (ataxin 10)
- CLN8 (CLN8 transmembrane ER and ERGIC protein)
- PSMA2 (proteasome 20S subunit alpha 2)
- TBC1D13 (TBC1 domain family member 13)
- PRCP (prolylcarboxypeptidase)
- AMDHD2 (amidohydrolase domain containing 2)
- HDAC6 (histone deacetylase 6)
- MLEC (malectin)
- KERA (keratocan)
- PTMA (prothymosin alpha)
- PWP1 (PWP1 homolog, endonuclein)
- MPP3 (MAGUK p55 scaffold protein 3)
- CD44 (CD44 molecule (IN blood group))
- WASHC3 (WASH complex subunit 3)
- ACKR4 (atypical chemokine receptor 4)
- TBC1D1 (TBC1 domain family member 1)
- JPT2 (Jupiter microtubule associated homolog 2)
- NNT (nicotinamide nucleotide transhydrogenase)
- TM4SF1 (transmembrane 4 L six family member 1)
- TAF4 (TATA-box binding protein associated factor 4)
- TAF6 (TATA-box binding protein associated factor 6)
- BCLAF1 (BCL2 associated transcription factor 1)
- ZP2 (zona pellucida glycoprotein 2)
- MIS18A (MIS18 kinetochore protein A)
- CCDC59 (coiled-coil domain containing 59)
- HDGFL3 (HDGF like 3)
- DNAAF2 (dynein axonemal assembly factor 2)
- GALNS (galactosamine (N-acetyl)-6-sulfatase)
- ARHGAP35 (Rho GTPase activating protein 35)
- NABP1 (nucleic acid binding protein 1)
- ITGA2B (integrin subunit alpha 2b)
- HUS1 (HUS1 checkpoint clamp component)
- TAX1BP1 (Tax1 binding protein 1)
- ATP2B3 (ATPase plasma membrane Ca2+ transporting 3)
- PTPRF (protein tyrosine phosphatase receptor type F)
- EN1 (engrailed homeobox 1)
- AKAP9 (A-kinase anchoring protein 9)
- AQP1 (aquaporin 1 (Colton blood group))
- ZNHIT2 (zinc finger HIT-type containing 2)
- ALOX5AP (arachidonate 5-lipoxygenase activating protein)
- ATP6V0A2 (ATPase H+ transporting V0 subunit a2)
- HUNK (hormonally up-regulated Neu-associated kinase)
- PRPF18 (pre-mRNA processing factor 18)

Down-regulated or lower (73):
- FAM174B (family with sequence similarity 174 member B)
- ASAH1 (N-acylsphingosine amidohydrolase 1)
- PTK2B (protein tyrosine kinase 2 beta)
- AASDHPPT (aminoadipate-semialdehyde dehydrogenase-phosphopantetheinyl transferase)
- ASF1A (anti-silencing function 1A histone chaperone)
- USP14 (ubiquitin specific peptidase 14)
- COPB2 (coat protein complex I subunit beta 2)
- CCDC144A (coiled-coil domain containing 144A)
- COPZ2 (coat protein complex I subunit zeta 2)
- CRYZ (crystallin zeta)
- ANKRD12 (ankyrin repeat domain 12)
- COG7 (component of oligomeric golgi complex 7)
- RFX5 (regulatory factor X5)
- NGRN (neugrin, neurite outgrowth associated)
- CDK7 (cyclin dependent kinase 7)
- DSCR4 (Down syndrome critical region 4)
- PAK6 (p21 (RAC1) activated kinase 6)
- MAMLD1 (mastermind like domain containing 1)
- CHD3 (chromodomain helicase DNA binding protein 3)
- CORT (cortistatin)
- CD81 (CD81 molecule)
- SCP2 (sterol carrier protein 2)
- DPYD (dihydropyrimidine dehydrogenase)
- TOR1A (torsin family 1 member A)
- COL8A1 (collagen type VIII alpha 1 chain)
- AHNAK (AHNAK nucleoprotein)
- ARNT (aryl hydrocarbon receptor nuclear translocator)
- PRDX6 (peroxiredoxin 6)
- SGF29 (SAGA complex associated factor 29)
- EP300 (EP300 lysine acetyltransferase)
- FBP2 (fructose-bisphosphatase 2)
- APBB2 (amyloid beta precursor protein binding family B member 2)
- PIK3R4 (phosphoinositide-3-kinase regulatory subunit 4)
- ELK4 (ETS transcription factor ELK4)
- FOXD2 (forkhead box D2)
- CEP97 (centrosomal protein 97)
- NR2C2 (nuclear receptor subfamily 2 group C member 2)
- RPAP1 (RNA polymerase II associated protein 1)
- DDX6 (DEAD-box helicase 6)
- UTP25 (UTP25 small subunit processome component)
- TMEM258 (transmembrane protein 258)
- ARF1 (ARF GTPase 1)
- HFE (homeostatic iron regulator)
- KCND3 (potassium voltage-gated channel subfamily D member 3)
- ACTL7A (actin like 7A)
- EVA1B (eva-1 homolog B)
- CENPC (centromere protein C)
- FAM163A (family with sequence similarity 163 member A)
- HHEX (hematopoietically expressed homeobox)
- DSP (desmoplakin)
- CYBB (cytochrome b-245 beta chain)
- APEH (acylaminoacyl-peptide hydrolase)
- NRAS (NRAS proto-oncogene, GTPase)
- CASKIN2 (CASK interacting protein 2)
- PSMC6 (proteasome 26S subunit, ATPase 6)
- EML3 (EMAP like 3)
- ACTR5 (actin related protein 5)
- IFT122 (intraflagellar transport 122)
- DIAPH1 (diaphanous related formin 1)
- ADRB2 (adrenoceptor beta 2)
- AGPAT2 (1-acylglycerol-3-phosphate O-acyltransferase 2)
- CANT1 (calcium activated nucleotidase 1)
- ZSWIM1 (zinc finger SWIM-type containing 1)
- JPT2 (Jupiter microtubule associated homolog 2)
- CLN3 (CLN3 lysosomal/endosomal transmembrane protein, battenin)
- MBNL2 (muscleblind like splicing regulator 2)
- GDPD5 (glycerophosphodiester phosphodiesterase domain containing 5)
- STAT5B (signal transducer and activator of transcription 5B)
- METTL4 (methyltransferase 4, N6-adenosine)
- NMT1 (N-myristoyltransferase 1)
- B3GALT1 (beta-1,3-galactosyltransferase 1)
- C1orf56 (chromosome 1 open reading frame 56)
- DHRS2 (dehydrogenase/reductase 2)
